PTGFRN
Homo sapiens, CM4AI KOLF21J CRISPRi Gene Perturbation Atlas, Harmonizome

Up-regulated genes (243):
GMFG, HAL, ARHGAP15, C11orf24, SLC22A13, MYH13, OR2B6, TNFRSF13B, CFAP99, LRRC14B, KLHL33, MAST3, CSNK1A1, RPL35, F2, CATSPERD, CXCR2, IL1R1, PEAR1, CARNS1, MAT1A, SERPINI2, LRRC52, PHOX2A, URB1,
KCNC2, C1QL2, WFDC13, LY6H, AMN, TMEM236, TPBGL, KLHL41, SLC28A1, HYAL3, GPC1, PIK3R6, GAD2, DYTN, ZBED5, ARHGEF15, IZUMO1R, HAMP, GOLGA7B, ADAM29, GRIA2, CRHBP, CHRDL2, CKAP5, LGALS2,
CHRM1, SPDEF, GLRA3, SMIM43, FDFT1, IL23A, GHRHR, RCL1, FAM167B, IL2RG, ATOH7, TTC1, NUTM2D, OR9A4, IL17REL, LRRTM2, SGCG, GCNT4, VTCN1, SHE, OTOS, TSTD2, DUSP26, GABRA1, RHOJ,
MED25, CPLX4, NUPR1, LRRIQ3, OR56B2, CHP2, TAMALIN, CLPSL2, NLRP4, PCDHGA7, SCFD1, UBE2J2, FGF16, VWA7, FMO2, TLDC2, SORCS3, ITPRID1, TAL2, ABCB1, LGALS12, RNASE6, ERC2, FLACC1, TOR1B,
ZAN, HKDC1, SYCE3, PTGDR, DOCK10, GCNT3, KLK4, TNS4, CAPSL, SHOX, SAR1A, SEMA3F, CNBD1, CCNL2, ZIC4, AREG, PRR22, GPBAR1, PROKR2, OVGP1, C1orf53, GOLGA8T, SPATA45, RNF222, INSRR,
VPS45, VSTM2L, EFEMP2, SCN2B, MYF5, PNLDC1, ACKR2, ANGPTL6, BBS9, QRFP, CD5L, COG4, C11orf91, CNTNAP4, FAM9C, PLEK2, MEOX2, COL17A1, CD3G, LKAAEAR1, TRIM6, HSPA4L, PGA3, PRSS41, ZNF285,
ACSBG2, PDE6C, ZC3H11C, PHB2, ELMOD1, SPINK6, FAM81B, DCLK1, CTR9, LGR6, GOLGA6C, ZMYND10, S100A2, SLC31A2, CUTA, TDRD6, ASB11, CREBRF, WNT5A, OLFM2, ANGPTL3, EMC3, EPN3, BEAN1, FOXJ1,
OXER1, OR10G4, CLEC5A, NUSAP1, ERICH6B, SRP19, H3-7, DSG1, NLRP9, C1orf146, LAMA4, GJB5, ZPBP, CRMP1, SMPD3, RAD51AP2, GGT5, CSTL1, IMMP1L, CDC42EP3, ABCC9, AGXT2, CATSPER4, PAX6, RSPH10B,
C1orf202, CCL27, ADAMTSL2, LOC114841035, LRRK2, ADRA1A, CIMAP1D, TECTA, PDILT, SHISA7, C13orf46, SYCP2, RTBDN, DCLRE1A, PRTN3, TLX2, SFTPB, CRYGN, MTO1, GPHRB, EGR3, LTBP2, MUC20, PTTG1, SLC25A41,
SIX1, FAM228B, UBTD2, PACS1, CD27, PSORS1C1, ADCY3, LAIR1, FAM161B, ITGBL1, DPEP2NB, SOWAHD, IL5, HSD3B2, CNOT7, H2BC1, EFCAB3, STMND1
